Organism: Rattus norvegicus
Source: Enrichr library DrugMatrix
Set type: genes differentially expressed in rat or human cells and tissues after a compound
Resource: https://ntp.niehs.nih.gov/drugmatrix/

Up-regulated or higher (309):
Cyp3a18, Sod1, Sult1e1, Serpina10, Ssr3, Acsl5, Klkb1, Tprg1l, Dstn, Spp2, Aifm1, Pigr, Nptn, Erlin1, Rapgef4, Hmgb1, Bckdhb, Txnip, Lipc, Lamp2, Nop58, Prdx4, Timm8a1, Atp5f1c, Ptgr1,
Avpr1a, Sult1a1, Nudt4, Asgr1, Slc10a1, Cyp2a2, Park7, Paics, Wfdc2, Rpl18, Lamtor2, Sdcbp, Mtarc2, Hsbp1, Tusc3, Apcs, Uqcrh, Sulf2, Pold4, Rida, Rps19, Nnt, Mat1a, Hnrnpk, Sult1b1,
Mbl1, Manf, Ppcs, Ces1e, Dpys, Sult1c2a, Slc3a2, Psat1, Mdh2, Myd88, Tmed10, Il1rap, Shfl, Tmem248, Cth, Crot, Rnf130, Ndufb7, Timm23, Sec11a, C9, Prelid1, Wsb2, Clpx, Il6r,
Fabp7, Chmp5, Mtss1, Amfr, Herpud1, Mpnd, Irak1, Cfap20, Glyatl2, Lrp11, Macrod1, Rpl6, Kdelr2, Nrbp2, Rsl1d1, Ctsf, Idi1, Msmo1, Cyp3a23-3a1, C3, Selenop, Stap2, Mgst1, Rps8, Anapc5,
Aasdhppt, Mif, Ftcd, Ugp2, Cdc42, Serpina3c, Nupr1, Cyb561, Havcr1, Glod4, Zfp36l1, Enpp3, C8b, Ninj1, Tm4sf4, Mal2, Slc6a13, Hmgcs1, Klf9, Perp, Hrg, Tmem205, Washc3, Rnase4, Itih3,
Plau, Xirp1, Ephx1, Os9, Fmo5, Bkgd, Rbm25l1, Mrnip, Sod2, Commd5, Chpt1, Fabp1, Aadat, Lrpprc, Hadh, Vma21, Bag1, Selenof, Vkorc1, Pon2, Dnajb9, HSD3B, Ebp, Lcat, Cyp51,
Serpina7, Dhdds, Cfi, Cavin3, Peli1, Cept1, Itih4, Tgoln2, Vtn, UGT1A6, Rpl29, Zfand6, Tmed2, Acsl4, Nme2, Sec11c, Lsr, Rad23b, Ces1c, Adtrp, Fmo3, Pcbp1, Pgrmc1, Xylb, Rps20,
Spcs3, As3mt, Pdia5, Cdo1, HIAT1, Hacl1, Rps7-ps20, LOC685548, Ivns1abp, Lgals8, Akr1d1, Mvk, Fah, Reep6, Cdh1, Tmbim6, Serpina3n, Hsd3b7, Scarb1, Fam162a, Erlec1, Churc1, Ddx11, Pacc1, Srm,
Eef1g, Rbbp7, Vegfa, Itgb1, Gmppa, Tm9sf2, Lypla2, Ldhal1, F10, Ufl1, Apoa2, LOC679725, Etfb, Mrps12, Sec23b, Mrfap1, Igfbp2, CES5, Ltap1, Cyp2c22, Smim14, Comt, Pfdn2, Ssr2, Ankrd13c,
Magt1, Abhd8, Rpsa, P4hb, Emc3, Decr1, St3gal6, Vdac3, Apoa5, Trim32, Ndufs2, Gk, Copz1, Hibadh, H1f0, Stard10, Pmvk, Alb, Pdia3, Slc40a1, Lss, Akap4, Yipf4, Ebpl, Ppp2r1b,
Arl2bp, Apoe, Lamp1, S100a9, Fads1, Cops6, Hspe1, Snrpel1, Upb1, Fbxo9, Cyp2e1, Rps5, Icam1, Afg3l2, Rab6a, Tram1, Eif3h, Sephs2, Acaa2, Gabarap, Cd14, Plpp5, Fetub, Sdf4, Mrpl27,
Pum3, Ak4, Atp5f1a, Gsta3, Sc5d, Rpl23, Timm13, Chchd3, Pemt, Ndufb5, Tmem183a, Hnrnpf, Npm1, Pls3, Sorbs1, Secisbp2l, Acp2, Aldh6a1, Gc, Hnrnpa1, Cp, Hmgn1, Rnf10, Cr1l, SULT1C1,
Acsm2, Dpp4, Pon1, Fth1, Tmed9, Ybx3, Srek1ip1, Acss2, Fkbp11

Down-regulated or lower (291):
Abcb11, Abcc2, Abcc6, Abhd2, Acaa1b, Acadl, Acadm, Acadvl, Acly, Acox1, Acsl1, Acy1, Adamts1, Adi1, Adora3, Ahcy, Akr1a1, Alad, Aldh3a2, Amacr, Anapc2, Ang, Aox1, Apoc1, Asic3,
Aspg, Tat, Atf3, Atp5mc1, Atp5mc2, Atp5mc3, Atp6v0b, Azgp1, Baat, Banf1, Bsg, C18h18orf32, C4bpb, C5l1, Ca3, Ca5a, Calm2, Capn15, Ccdc126, Ccdc47, Ccl6, Cd302, Cd74, Cebpa, Chst10,
Cib2, Cideb, Cisd3, Cmbl, Copa, Cops9, Cox5a, Cpa1, Cpb2, Cpq, Crem, Csad, Csrp1, Ctdsp1, Cxcl12, Cxcl9, Cyb5a, Cyp17a1, Cyp2c11, Cyp2c6, Cyp4f6, Cyp7a1, Dapk1, Depp1, Dgat2,
Dhrs1, Dio1, Dnajc3, Dnase1l3, Uox, Dynlt3, Eci3, Eef1b2, Ehhadh, Eif2s1, Eif4g2, Eif5, Enpp2, Erp29, Esd, F5, Faap24, Fasn, Fbp1, Fcna, Fgb, G0s2, G6pc1, Gadd45a, Gamt,
Gbe1, Gck, Ghdc, Gjb1, Glod5, Glul, Gnmt, Grpel1, Gsta2, Gstm1, Gstt3, Haao, Hadhb, Hal, Hao2, Hectd1, Helz2, Hmga2, Hprt1, Hsd17b2, Hsd17b6, Hspa5, Hspa8, Iah1, Ibsp,
Inhbe, Isca2, Jagn1, Kat2b, Khk, Kmt2b, Lamtor1, Ldha, Lman1, LOC100125365, LOC100910973, LOC120101643, LOC302085, Lrp1, Lrp6, Mag, Maob, Map2k5, Marchf6, Mcee, Mgat3, Mgat4b, Mpc1, Mrps16, Mrps5,
Msrb1, Mst1, Myh9, Napa, Naxe, Ndufa3, Ndufaf8, Ndufb8, Nedd4, Nfe2l2, Nherf1, Nipsnap1, Nit1, Nit2, Nlgn2, Npc2, Nptxr, Nqo1, Nr1h3, Nr1h4, Nrep, Orm1, Pabir1, Pah, Papss2,
Pck1, Pecr, Pex13, Pfdn1, Phb2, Phlda3, Pklr, Plaat3, Plg, Plk2, Plpp3, Pnrc1, Popdc2, Ppa1, Ppp1r3c, Ppp4r3a, Prdx1, Prdx2, Proc, Prodh2, Prph, Psma1, Psma4, Psma5, Psmb10,
Psmb3, Psmb4, Psmb7, Psmc2, Psmc4, Psmd2, Psme1, Pts, Pttg1ip, Pxmp4, Pyroxd2, Rab11a, Rab38, Rarres2, Rbp1, RGD1309362, RGD1561181, RGD1564906, RGD1565157, RGD1565889, Rmnd5a, Rpl10, Rpl12, Rpl32, Rpl39,
Rps10, Rps15, Rps17, Rraga, RT1-Da, Sar1b, Scp2, Sdf2l1, Sdhb, Sds, Serpina3m, Serpind1, Serping1, Sert1, Sigmar1, Slc19a2, Slc22a1, Slc22a18, Slc22a7, Slc25a25, Slc25a3, Slc25a30, Slc38a2, Slc38a3, Slpi,
Smad5, Smim7, Snrnp25, Snx3, Sparc, Sptbn1, Srd5a1, Srsf5, Stac3, Stat2, Stmp1, Sumo3, Tacr1, Tars1, Tcp1, Tfrc, Tln1, Tmed7, Tmem14c, Tmem176a, Tmem256, Tmem50a, Tmub1, Tnfaip1, Tnfrsf9,
Tpsb2, Tpt1, Tsc22d1, Tspan12, Tst, Ttc1, Tubb4b, Txn1, Ube2b, Ube2g2, Ube2l6, Uqcrc2, Urah, Vps29, Vps51, Znrf1

Gene set: Cyclosporin A-70 mg/kg in Corn Oil-Rat-Liver-5d
